# Famciclovir-112 mg/kg in Saline-Rat-Liver-5d

Organism: Rattus norvegicus
Source: Enrichr library DrugMatrix
Set type: genes differentially expressed in rat or human cells and tissues after a compound
Resource: https://ntp.niehs.nih.gov/drugmatrix/

Up-regulated or higher (348):
Cept1, Tsc22d1, Zfp36l1, Papola, Serpind1, Rps8, Sult2a1, Nudt4, Cdc50a, Abcc2, Ankrd13c, Tpm4, Cd63, Sec23b, Grhpr, Slc2a2, Crem, Timm23, Ammecr1l, Havcr1, Csnk1d, Slc19a2, Fmo3, Stard10, Farsb,
Churc1, Fahd2a, Rfc1, Itih4, Cth, Cenatac, Acadm, Rbp1, Pck1, Mrps35, Pgrmc1, Cmpk1, Tagln2, Ldha, Rnls, Map2k5, Stbd1, Nae1, Ctsf, Tmed7, Ciao2b, Ubl3, Cmbl, Fndc3a, Zfand6,
Spcs3, Gbe1, Atp6ap2, Slc38a3, Tubb4b, Polr2g, Sec11a, As3mt, Dpyd, Tmem256, Stradb, Ctsc, Ppa1, Ebp, Lipc, Slc10a1, Retreg1, Trir, Rsl1d1, Cisd1, Srd5a2, LOC120101643, Lypla2, Phb2, Akap4,
Vrk3, Dstn, Egfr, Tpt1, C1h19orf12, Plg, Timm10, Hsd17b6, Plpp5, Chmp5, Mrfap1, Atp6v1f, Hspe1, Asgr1, Psme1, Ndufb11, Ebpl, Tmem50a, Rps17, Gstm1, Gsta3, Ivns1abp, Sdf4, G3bp2, Decr1, Immt,
RGD1565157, Upb1, Eif5, Ppp1cb, C4bpb, Hao2, Btf3, Pdlim1, Mrps7, Tmbim6, HIAT1, Inpp5b, Tmem135, Hnrnpm, Akr1d1, Auh, Gdi2, Gnpnat1, Uba2, Avpr1a, Serpina10, Rpl23, Dram2, Rpl12, Hmgn1,
Sec11c, Ugt2b15, Vdac3, Akr7a3, Aox1, Rmnd1, Hspa8, Ahcy, Rcbtb2, Cyp2c6, Tbca, Rab5if, Pgam1, Apoc1, Tars1, Mrps33, Polr1h, Inmt, Cyp2c22, Arl8b, Vps29, Cdv3l1, Acsl4, Acox2, Rpsa,
Rmi1, Psma4, Mrpl53, Tmed10, Fabp1, Atp5pb, Grpel1, Cyp3a23-3a1, Ppp2r5e, Dpys, Sccpdh, Fabp7, Ddx50, Rps19, Snrpel1, Hspa5, Il6st, Nme2, Cp, Stt3b, Slc40a1, Tmed2, Cdc42, C1qbp, Mal2,
Itpa, Rpl10, Sdhd, Rps15, Crot, Serpina3n, Maob, Cyp3a18, Nfe2l2, Tarbp2, Psmb4, Esd, Nsdhl, Tmem11, Pfdn5, Manf, Oas1k, Ei24, Serp1, P4hb, Usp18, Ptpn11, Snx5, Creld2, Sod1,
Pon2, Acaa2, Pacc1, Mtss1, Dennd5a, Smpd1, C5l1, St3gal6, LOC120102456, Dnajb9, Ndufs2, Gjb1, LOC685548, Snw1, Mtpn, Trappc13, Itm2c, Ceacam1, Ugdh, Tsen34, Chka, Os9, Mrpl17, Tceal8, Dnaja2,
Sdcbp, Unc50, Baat, Hibadh, Lamtor2, Hacd2, SULT1C1, Atp6v1a, Ddx27, Timm8a1, Pcbp1, Pigr, Cycs, Selenof, Insig2, Nipsnap3a, C13h1orf115, Glul, Gchfr, Derl1, Cpq, Vtn, Dync1i2, Usp33, Erlin1,
Clec4f, Apcs, Ugp2, Dusp7, Slc30a9, Scp2, Gckr, Txndc12, Nek7, Sult1e1, Emc3, Nit2, Dhtkd1, Psma6, Ndfip1, Cdh1, Cpb2, Fth1, RGD1564906, Pdia5, Rdh16, Kynu, Psma1, Sparcl1, Tgoln2,
Vegfa, Spp2, Hsd17b2, Pdcd6ip, Marchf6, Arf4, Hnrnpk, Tfrc, Ephx1, Slco1a1, Dnajc3, Rps20, Sc5d, Cyp2c11, Prdx4, Cstb, Zc3h15-ps3, Papolb, Cdo1, Ppm1b, C17h6orf62-ps1, Icam1, Rnasek, Pgcka1, C2,
Gsta2, C1qa, Cela1, Ccl6, Txn1, Clpx, Sub1, Itih3, Apoe, Smim14, Mdh2, Rnf128, Jade1, RGD1563521, Prdx1, Cfi, Sorbs1, Nrep, Hadh, Bri3, Fyttd1, Hspb8, Fads1, Calm2, Apoa1,
Ddc, Ldhal1, Btbd1, Mbl1, Akr1c14, Ces1c, Rbbp7, Cltc, Selenow, Cxcl9, Ccl22, Fmo5, Flna, Hacl1, Uqcrc2, Tmem183a, Rida, Eif2s2, Mpc1, Sar1b, Mrps23, Ppp3r1

Down-regulated or lower (252):
Abat, Abcc6, Abtb2, Acaa1b, Acads, Acadvl, Acp2, Acp6, Acsl1, Adh1c, Adhfe1, Adi1, Adora3, Adra2b, Agpat2, Ak3, Akr1a1, Alas2, Alb, Aldh3a2, Amacr, Amfr, Ang, Anpep, Apoa2,
Apoa5, Araf, Arap1, Asic3, Tat, Atp5f1c, Atp5mc3, Atp5po, Atp6v0b, Azgp1, Bach1, Banf1, Bloc1s2, Bsg, Btg2, C3, Ca3, Capn15, Cavin3, Cbs, Ccs, Cd14, Cd302, Cd74, Cdh17,
Ces1e, Chst10, Cideb, Cldn3, Col18a1, Comt, Copb2, Cops9, Copz1, Cox5a, Cox7b, Cpn1, Creg1, Csrp1, Ctdsp1, Cuta, Cxcl12, Cyp1a2, Cyp2a2, Cyp2e1, Cyp2f4, Cyp4f6, Cyp7a1, Dapk1, Dcaf4,
Depp1, Dgat2, Dhrs1, Dhrs3, Dnajc15, Dnase1l3, Uox, Dusp2, Echdc2, Eef1b2, Eef2, Ehhadh, Enpp1, Etfb, Ethe1, F10, F5, Fads2, Fahd1, Fam120a, Fam91a1, Fasn, Fbp1, Fbxo9, Fbxw5,
Fetub, Fgb, Fmo1, Furin, G0s2, G6pc1, Gamt, Gc, Gcgr, Gdf15, Gk, Gldc, Glod5, Gnmt, Gstt3, Haao, Hal, Hmga2, Hp, Hpn, Hprt1, Hrg, Hsd17b10, HSD3B, Hsd3b7,
Hspb3, Iah1, Ibsp, Ier2, Inhbe, Ip6k1, Isca2, Ivd, Jun, Katnbl1, Kcna2, Kdelr1, Khk, Lage3, LOC366772, Lrp1, Mat1a, Mfsd2a, Mgat3, Mgst1, Mif, Mocs1, Mpp1, Mrpl15, Mrps5,
Msrb1, Mst1, Mtarc1, Mtarc2, Myh9, Napa, Ndufa10l1, Ndufb10, Nipsnap1, Nit1, Nlgn2, Nptxr, Nr1h3, Nr1h4, Orm1, Osgin1, Pabir1, Pah, Papss1, Papss2, Pecr, Peli1, Pemt, Perp, Pgap6,
Phlda3, Pkdcc, Pklr, Plbd2, Plpp3, Pmvk, Pon1, Popdc2, Ppif, Ppp1r3c, Ppp4r3a, Prodh1, Prodh2, Prph, Psmb10, Psmb3, Psmc4, Psmd2, Psmg1, Pts, Pttg1ip, Rab17, Rai14, Rbm8a, Rcl1,
Retsat, Rnaset2, Rnf10, Rpl10a, Rpl32, Rpl39, Rpl6, Rps6, Rrp7a, RT1-Da, Sars1, Scarb1, Sdc2, Sdhb, Selenbp1, Serpina11, Serpina3m, Serping1, Sert1, Shmt2, Sigmar1, Slc22a1, Slc22a18, Slc22a7, Slc25a10,
Slc37a4, Slc6a12, Slco2b1, Slpi, Smad5, Sparc, Srrm2, Stac3, Sult1a1, Tacr1, Taldo1, Tcea3, Tmem150a, Tmem176a, Tmem97, Tollip, Tpsb2, Tst, Ube2l6, Urah, Uso1, Usp2, Vkorc1, Vmp1, Vps51,
Wbp1l, Zfp36
